Organism: Homo sapiens
Source: Enrichr library LINCS L1000 Chem Pert
Set type: genes differentially expressed after treatment with a drug or compound
Resource: https://clue.io/

Up-regulated or higher (37):
- ANKRD12 (ankyrin repeat domain 12)
- APOOL (apolipoprotein O like)
- ASCL1 (achaete-scute family bHLH transcription factor 1)
- ATF2 (activating transcription factor 2)
- BAX (BCL2 associated X, apoptosis regulator)
- BIRC2 (baculoviral IAP repeat containing 2)
- BRD4 (bromodomain containing 4)
- CA14 (carbonic anhydrase 14)
- CAPN1 (calpain 1)
- CARD10 (caspase recruitment domain family member 10)
- CASKIN2 (CASK interacting protein 2)
- CCDC144A (coiled-coil domain containing 144A)
- CCNA2 (cyclin A2)
- CD3E (CD3 epsilon subunit of T-cell receptor complex)
- CD81 (CD81 molecule)
- CDC14B (cell division cycle 14B)
- CHN2 (chimerin 2)
- CPNE6 (copine 6)
- CRYZ (crystallin zeta)
- CUL4B (cullin 4B)
- DECR2 (2,4-dienoyl-CoA reductase 2)
- DENR (density regulated re-initiation and release factor)
- DHRS12 (dehydrogenase/reductase 12)
- DST (dystonin)
- EBP (EBP cholestenol delta-isomerase)
- EPRS1 (glutamyl-prolyl-tRNA synthetase 1)
- EPS15L1 (epidermal growth factor receptor pathway substrate 15 like 1)
- GNAI2 (G protein subunit alpha i2)
- GNG5 (G protein subunit gamma 5)
- GREM1 (gremlin 1, DAN family BMP antagonist)
- GTF2H3 (general transcription factor IIH subunit 3)
- HDAC6 (histone deacetylase 6)
- HNRNPH2 (heterogeneous nuclear ribonucleoprotein H2)
- IGHM (immunoglobulin heavy constant mu)
- MBNL2 (muscleblind like splicing regulator 2)
- PLS1 (plastin 1)
- ZNF821 (zinc finger protein 821)

Down-regulated or lower (28):
AGFG2 AIP APMAP ARSJ AURKA BDH2 BZW1 CASKIN2 CNMD DDT DPP6 FKBP4 GAD1 GBP1 GFRA2 HAVCR1 HINT1 INPP1 KCNJ12 LPGAT1 LRP10 NCK2 NPC1 RGS10 SH3BP5
SOX11 TIMM9 TUBB6

Gene set: CPC006 HT29 6H-pp-30-11.1
